amphetamine mus musculus gpl81 gse12387 chdir
Mus musculus, Enrichr library Drug Perturbations from GEO 2014

Study: GSE12387
Set type: genes differentially expressed after treatment with a drug or compound
Resource: http://www.ncbi.nlm.nih.gov/geo/

Down-regulated or lower (34):
- Rasgrp2 (RAS, guanyl releasing protein 2)
- Matn4 (matrilin 4)
- Trappc5 (trafficking protein particle complex 5)
- Cdkn1a (cyclin dependent kinase inhibitor 1A)
- Rasd1 (RAS, dexamethasone-induced 1)
- Ahnak (AHNAK nucleoprotein)
- Lman2 (lectin, mannose-binding 2)
- Zfp467 (zinc finger protein 467)
- Atf3 (activating transcription factor 3)
- Txnip (thioredoxin interacting protein)
- Rn18s (18S ribosomal RNA)
- Cplx2 (complexin 2)
- Flnb (filamin, beta)
- Nras (Nras proto-oncogene, GTPase)
- Cpsf2 (cleavage and polyadenylation specific factor 2)
- Adissp (adipose secreted signaling protein)
- Stk11ip (serine/threonine kinase 11 interacting protein)
- Cltb (clathrin light chain B)
- Fosb (Fos B proto-oncogene, AP-1 transcription factor subunit)
- Cebpb (CCAAT/enhancer binding protein beta)
- Mela (melanoma antigen)
- 2610201A13Rik (RIKEN cDNA 2610201A13 gene)
- Pon2 (paraoxonase 2)
- Frat2 (frequently rearranged in advanced T cell lymphomas 2)
- Klhl21 (kelch-like 21)
- Hoxb2 (homeobox B2)
- Bcl2 (B cell leukemia/lymphoma 2)
- Gdi1 (GDP dissociation inhibitor 1)
- Insl3 (insulin-like 3)
- Wfs1 (wolframin ER transmembrane glycoprotein)
- Slc6a9 (solute carrier family 6 (neurotransmitter transporter, glycine), member 9)
- Cebpd (CCAAT/enhancer binding protein delta)
- Sema4f (sema domain, immunoglobulin domain (Ig), TM domain, and short cytoplasmic domain)
- Calhm5 (calcium homeostasis modulator family member 5)
